Gene set: BRD-K12040459_AT7867_A375_24_h_1.11_um
Species: Homo sapiens
Database: Harmonizome dataset LINCS L1000 CMAP Signatures of Differentially Expressed Genes for Small Molecules
Set type: small molecule perturbation
Association: gene-small molecule associations by differential expression of gene following small molecule perturbation
Measurement: gene expression by L1000 assay

Increased expression (37):
CCL20 ALDOA OAS1 IFIT1 PTP4A3 PPIC CSRP1 IGFBP5 TST SPINK1 MME EIF1AY FXYD3 IPO13 VDAC1 MX2 TGFBR3 DDX3Y IFI6 GSN PTX3 UQCRQ MYO6 1060P11.3 S100A4
KRT23 KDM5D COL5A2 SOBP ABAT GDF15 CEMIP2 PLA2G2A SKIC8 EEF1A2 RPS4Y1 QPCT

Decreased expression (35):
- MSN (moesin)
- TCIM (transcriptional and immune response regulator)
- FOLR1 (folate receptor alpha)
- EPHA3 (EPH receptor A3)
- PODXL (podocalyxin like)
- IGFBP7 (insulin like growth factor binding protein 7)
- CCL19 (C-C motif chemokine ligand 19)
- GRWD1 (glutamate rich WD repeat containing 1)
- ABCG2 (ATP binding cassette subfamily G member 2 (JR blood group))
- IDO1 (indoleamine 2,3-dioxygenase 1)
- LAMC2 (laminin subunit gamma 2)
- RARRES1 (retinoic acid receptor responder 1)
- PLAC8 (placenta associated 8)
- CXCL13 (C-X-C motif chemokine ligand 13)
- ARHGDIB (Rho GDP dissociation inhibitor beta)
- TEX10 (testis expressed 10)
- EIF5A (eukaryotic translation initiation factor 5A)
- HSPH1 (heat shock protein family H (Hsp110) member 1)
- WFDC2 (WAP four-disulfide core domain 2)
- CX3CR1 (C-X3-C motif chemokine receptor 1)
- PIP (prolactin induced protein)
- HSPA6 (heat shock protein family A (Hsp70) member 6)
- KIF14 (kinesin family member 14)
- CLU (clusterin)
- SNRPB (small nuclear ribonucleoprotein polypeptides B and B1)
- TFF1 (trefoil factor 1)
- SMC1A (structural maintenance of chromosomes 1A)
- FGFR2 (fibroblast growth factor receptor 2)
- PRR15L (proline rich 15 like)
- XIST (X inactive specific transcript)
- KRT7 (keratin 7)
- TTK (TTK protein kinase)
- MATN2 (matrilin 2)
- LTF (lactotransferrin)
- CORO1A (coronin 1A)
